# Wm3248 Melanoma Following Pgc1-Alpha GSE145101 1

Organism: Homo sapiens
Source: Enrichr library RNAseq Automatic GEO Signatures Human
Set type: genes differentially expressed between conditions of a GEO RNA-seq study

Up-regulated or higher (250):
ABHD12, ABI3BP, ACSF2, ADAM9, ADAMTS15, ADD3, AGPAT3, AKAP6, AKT3, ALCAM, ANKRD28, ANKRD50, ANTXR1, APOL6, APPBP2, ARHGEF6, ARL1, ARL2BP, ASAH1, ATP1A2, ATP2B4, ATRNL1, BAZ1B, BOK, BTG2,
C1orf198, C1QTNF3, C1QTNF6, CCDC80, CCDC92, CCN3, CDH2, CERKL, CFI, CHST14, CIRBP, CITED2, CLIP1, CLMP, CMTM3, CNDP2, COL1A2, COL5A2, COL8A1, CPED1, CPM, CPNE8, CRTAP, CS, CTSK,
CTSO, CUBN, CYTH3, DCT, DCTN5, DDX60, DENND5A, DNAJC10, DPY19L1, DPYSL2, DPYSL3, DRAM2, EFCAB14, ELOVL1, EMP1, EPB41L1, EPDR1, ERAP1, ERAP2, ERBB3, FAT4, FAXDC2, FGD4, FGFBP3, FKRP,
FOLH1, FOXD3, FOXO3, FSTL1, GAB1, GAB2, GANAB, GBP2, GDF11, GNB4, GNS, GOLGA1, GPC6, GPHN, GPNMB, GPX3, GSN, GSTZ1, GTF2F2, HAS2, HERC6, HFE, HLA-DMB, HLA-DOA, HMG20A,
IARS1, ICAM1, IGF2R, IGFBP4, IGFBP5, IGSF8, IL6R, IRAK4, ITGA2, ITGA4, ITGA5, JAM3, KCTD2, KDM5B, KIAA0319L, KIF13A, KIRREL1, KIZ, KRT80, LIMCH1, LIPA, LPAR1, LPAR4, LRP10, LSAMP,
LTBP1, MACIR, MAP2, MEF2C, MEGF9, MKRN2, MLXIP, MMP15, MMP2, MOXD1, MPZ, MR1, MTPN, MYLK, NAA40, NCEH1, NDRG1, NEK6, NFATC2, NFS1, NLRX1, NPC2, NR1H2, NRAS, NREP,
NUS1, OPN3, OST4, P4HB, PABPC4, PAGR1, PCDH1, PCDH7, PCDHGB2, PDIA4, PDK1, PDPR, PEAK1, PEG10, PEX2, PITRM1, PKIG, PLOD1, PLP1, PLS3, PODXL, POFUT2, POGK, PPARGC1A, PPIP5K2,
PPP1R12B, PPP2R2B, PPP6C, PRELP, PRIMA1, PRSS23, PRXL2B, PSRC1, PTN, PTPRZ1, RABGAP1, RAF1, RASAL2, RHOB, RHOBTB3, RHOC, RNASE1, RNF167, RPS6KA3, SCARB2, SCPEP1, SCUBE3, SDC4, SECISBP2L, SEMA3C,
SEMA3D, SEMA4B, SEMA6D, SEPTIN2, SEPTIN8, SERPINH1, SESN3, SGCD, SLC12A6, SLC17A5, SLC23A2, SLC24A1, SLC75A1, SNCA, SORBS2, SORT1, SOSTDC1, SOX4, SPCS3, SRPRA, SRPX, STAT3, STON1, STXBP6, SULF1,
TCN1, TEAD3, THBS1, TMEM123, TMEM184B, TMEM45A, TNFRSF21, TPRG1L, TRIM69, TSC22D1, TTYH3, TUBA1A, TULP3, UBA7, UBE2L6, VTI1B, WDR82, WIPF1, WIPF2, ZDHHC4, ZEB2, ZER1, ZHX1, ZNF211, ZNF608

Down-regulated or lower (250):
ABHD17C, ACSL4, ADIPOR2, AEN, AKIRIN1, AKR1C1, ANAPC7, ANKH, AP2S1, APAF1, ARCN1, ARID3A, ARMC1, ART3, ATAD3B, ATG101, ATOX1, ATP6V1B2, AURKAIP1, BDH1, BIN3, BIRC3, C3, C5orf15, CBX6,
CCL20, CCND1, CCSAP, CD70, CD83, CDC25A, CDC45, CDC6, CDK2, CDV3, CEBPB, CEMIP, CEMIP2, CFDP1, CHAF1A, CHKA, CHST11, CMTM7, CST2, CTNNA1, CTNNB1, CTPS1, CXCL1, CXCL8, CYP1A1,
CYSLTR2, DCBLD2, DCP2, DMBT1, DNAJB1, DUSP10, DUSP4, DYNLT3, E2F1, E2F7, EBNA1BP2, EGR1, EGR3, EIF3B, EIF5A, EPHA2, EXO1, FABP5, FABP5P7, FAM107B, FAM20C, FANCA, FEN1, FKBP4, FMR1,
FOSL1, FRG2, FST, GALE, GDF15, GEM, GINS2, GNL3, GPAT3, GPRC5A, GSPT1, GTPBP2, H1-0, HAS3, HK2, HMGA1, HSPA1B, HSPA4, HSPA4L, HSPA8, HSPH1, IER3, IGF2BP2, IL11, IL1A,
IL1RAP, IL24, INSIG1, IRAK1, ITIH5, ITPRIP, JAG1, JMJD6, KCTD10, KYNU, LDLR, LIF, LPL, LRRC59, MACROH2A1, MAFF, MAGEA6, MAMDC2, MAP3K5, MARCKSL1, MCL1, MCM2, MCM3, MCM4, MCM5,
MCM6, MCM7, MDM2, MED8, MOCOS, MOSMO, MRGPRX3, MRGPRX4, MT2A, MTMR9, MYEOV, NAA50, NACC2, NAMPT, NAMPTP1, NBPF3, NET1, NFKB1, NFKB2, NFKBIA, NFKBIZ, NME1, NOL6, NOLC1, NPAS2,
NR4A1, NSUN2, NT5E, NUDC, OTUD3, PA2G4, PAPSS2, PCNA, PFKFB4, PHLDA2, PIM3, PLPP4, PNP, POLH, POLR2C, PPIF, PPME1, PRKAA1, PRPS1, PSMB5, PSMC3IP, PSMD7, PTGS2, PTPN1, PXDC1,
PYGB, RAB11FIP1, RASD1, RBM12, RCAN1, RFWD3, RGS16, RHOA, RND3, RPA2, RRM2, RRP1B, RTN4, SAA2, SAT1, SERPIND1, SERTAD4, SFXN1, SGK1, SH2B3, SH2D2A, SH3BP5, SHCBP1, SLC14A1, SLC1A5,
SLC20A1, SLC43A3, SLC4A7, SLC5A6, SLC67A1-AS, SLC7A5, SMIM15, SNRPB, SNRPB2, SOD2, SPON2, SPRY4, SPRYD3, SQSTM1, SSH1, SSU72, ST13, ST3GAL5, STC1, STIP1, STK17A, STK38, STK40, STX6, SYTL5,
TFPI2, TGM2, THBS2, THOP1, TMEM109, TNFRSF10B, TNFRSF12A, TOP1, TRA2A, TUBB4B, UBE2G2, UBE2M, UBE2S, UBE3C, UCN2, UGCG, UHMK1, VPS36, WARS1, WFDC1, ZBTB38, ZFP36L2, ZNF385A, ZNF697, ZP4

Study: GSE145101
